Organism: Homo sapiens
Source: Enrichr library LINCS L1000 Chem Pert
Set type: genes differentially expressed after treatment with a drug or compound
Resource: https://clue.io/

Up-regulated or higher (38):
- ADH5 (alcohol dehydrogenase 5 (class III), chi polypeptide)
- PPFIBP1 (PPFIB scaffold protein 1)
- ITGA4 (integrin subunit alpha 4)
- GRID2 (glutamate ionotropic receptor delta type subunit 2)
- ZXDB (zinc finger X-linked duplicated B)
- DCAF11 (DDB1 and CUL4 associated factor 11)
- CPD (carboxypeptidase D)
- ASRGL1 (asparaginase and isoaspartyl peptidase 1)
- ZWINT (ZW10 interacting kinetochore protein)
- NOTCH1 (notch receptor 1)
- C2CD5 (C2 calcium dependent domain containing 5)
- CBLL1 (Cbl proto-oncogene like 1)
- GRIK1 (glutamate ionotropic receptor kainate type subunit 1)
- STX1A (syntaxin 1A)
- P4HA2 (prolyl 4-hydroxylase subunit alpha 2)
- CDC14A (cell division cycle 14A)
- OXA1L (OXA1L mitochondrial inner membrane insertase)
- CLCNKB (chloride voltage-gated channel Kb)
- MAPKAPK2 (MAPK activated protein kinase 2)
- SKP1 (S-phase kinase associated protein 1)
- JUN (Jun proto-oncogene, AP-1 transcription factor subunit)
- KAZALD1 (Kazal type serine peptidase inhibitor domain 1)
- AMOT (angiomotin)
- IGF1R (insulin like growth factor 1 receptor)
- ARIH1 (ariadne RBR E3 ubiquitin protein ligase 1)
- FBXO24 (F-box protein 24)
- C2CD2 (C2 calcium dependent domain containing 2)
- ENTREP3 (endosomal transmembrane epsin interactor 3)
- CEP76 (centrosomal protein 76)
- ITCH (itchy E3 ubiquitin protein ligase)
- SNCA (synuclein alpha)
- CCKAR (cholecystokinin A receptor)
- AAK1 (AP2 associated kinase 1)
- CCND2 (cyclin D2)
- EI24 (EI24 autophagy associated transmembrane protein)
- MSX1 (msh homeobox 1)
- ADGRL4 (adhesion G protein-coupled receptor L4)
- EPOR (erythropoietin receptor)

Down-regulated or lower (31):
- AKR1C1 (aldo-keto reductase family 1 member C1)
- BAHCC1 (BAH domain and coiled-coil containing 1)
- TNIP1 (TNFAIP3 interacting protein 1)
- CCL5 (C-C motif chemokine ligand 5)
- AURKA (aurora kinase A)
- EIF4EBP1 (eukaryotic translation initiation factor 4E binding protein 1)
- SH3BP5 (SH3 domain binding protein 5)
- CCDC15 (coiled-coil domain containing 15)
- ADAM17 (ADAM metallopeptidase domain 17)
- OR10J1 (olfactory receptor family 10 subfamily J member 1)
- SMNDC1 (survival motor neuron domain containing 1)
- EIF4E2 (eukaryotic translation initiation factor 4E family member 2)
- CEP85 (centrosomal protein 85)
- GAS2 (growth arrest specific 2)
- RAB11FIP2 (RAB11 family interacting protein 2)
- LPGAT1 (lysophosphatidylglycerol acyltransferase 1)
- ALX3 (ALX homeobox 3)
- ATP5F1D (ATP synthase F1 subunit delta)
- B3GALT1 (beta-1,3-galactosyltransferase 1)
- ATRX (ATRX chromatin remodeler)
- NOS3 (nitric oxide synthase 3)
- AKR1B1 (aldo-keto reductase family 1 member B)
- UBE3C (ubiquitin protein ligase E3C)
- DPP6 (dipeptidyl peptidase like 6)
- MTCL1 (microtubule crosslinking factor 1)
- AMDHD2 (amidohydrolase domain containing 2)
- FASN (fatty acid synthase)
- CARMIL1 (capping protein regulator and myosin 1 linker 1)
- EED (embryonic ectoderm development)
- MMP1 (matrix metallopeptidase 1)
- APBA2 (amyloid beta precursor protein binding family A member 2)

Set: CPC014 HT29 6H-hy-70061-10.0
